# systemic lupus erythematosus DOID-9074 human GSE55447 sample 1079

Organism: Homo sapiens
Source: Enrichr library Disease Perturbations from GEO
Set type: genes differentially expressed in disease samples or models against controls
Resource: http://www.ncbi.nlm.nih.gov/geo/

Up-regulated or higher (273):
ARHGEF3, PEX13, ZNF525, MAML3, PIGF, ANKRD46, UVSSA, LDOC1, PAAF1, EXD2, KCND1, EDRF1, MAP6D1, ATG7, FEM1C, HSPA1L, DNAJC14, CD99L2, MIPEP, OR4D10, TCF24, ABCB4, CRACR2B, ZNF415, ELMO2,
GABRB1, LZTFL1, SHLD2, CYP27A1, C11ORF48, SGSH, COPS3, WDR91, RNF113A, ZNF689, KIF5B, CASQ2, STX2, MSRB2, NIPSNAP1, CDC20, PLXNA3, TYW3, SAC3D1, LIF, UBAC2, NAGPA, DDX17, TERB2, NDST4,
NLK, VIPAS39, BAZ2A, TTC27, SORL1, LPIN1, CREB3L2, CDH12, CREBRF, ZNF283, NFXL1, PRG1, RAB3B, NPHP3-AS1, RBM33, ZCCHC10, KAT8, HAUS7, MMP25, TENT4B, PPTC7, CCDC102A, CCDC66, CDH9, ANXA5,
RAB30, KANSL1, EEF1AKMT1, ZNF175, KIF5C, LOC101928370, PPT1, FRMD3, SIRPD, SLC16A5, IFI44L, TGFBRAP1, MAL, DLGAP4-AS1, TAF5, SPATA20, ENO4, HAVCR2, ARMH3, WDR36, SHB, PNMA3, ZFP42, C11orf24, OLAH,
CFAP47, C2CD5, MAP7D1, ARF3, ZFYVE26, PRPH2, FBXW5, ZFHX3, MED19, RABGAP1, NDE1, CNKSR2, POGLUT1, TBC1D31, ZFP3, ZMYM4, PTAR1, AACS, THOC5, ZFP90, ZNF529, SRPRB, LINGO2, RPL31P11, TRABD2B,
PTPRK, RAD9A, STK3, BIVM, TRIM52, MX1, SLC25A17, SCARNA3, PIGS, LDHAL6A, TAMM41, ATP8B5P, ZBTB21, PLEKHB1, ZNF75D, RIMKLB, TMED5, KCTD2, PIK3CA, FHOD1, ZNF707, SAYSD1, TSFM, GSK3B, TBC1D10B,
SEC24C, COQ10B, TENM4, ATG14, KIAA1958, SLC23A1, ATG4A, APH1B, ZSCAN16, TRMT13, P2RX4, IL15, CEP44, RXYLT1, EFNB3, IL2RB, MYBPC3, OR52N2, RNASEH1, UBQLNL, SLC8B1, MYPOP, BDNF-AS, KCTD10, UGDH,
ZNF165, SLC35A3, ZNF346, KIF3B, IL17RA, CDK11A, SLCO1B1, LIPF, AMY1A, PHTF1, CGGBP1, ACACB, KLHDC4, SLC17A2, H4C3, ENDOV, KIAA0753, RNY4, SRBD1, WASHC5, LOC284023, SLC1A4, IDE, POLR1C, ZER1,
CMTM8, PRKD3, TGM1, IDNK, GLA, ADCY2, CYP20A1, CUBN, PANK2, UBL3, CTRL, STAM2, NCBP2AS2, RNF166, RENBP, VPS9D1-AS1, SNORA67, AIMP2, CNTNAP2, PPM1F, EIF2AK2, ZDHHC2, LOC100240735, TMEM140, CEP350,
ASXL1, TADA2B, SWSAP1, IER3, PLEKHH3, GOT2, SLC41A3, C1orf52, RUSC1, ABCA9, FKBP15, GTF2H3, ZNF281, RGS21, PEG3, METTL25B, TTC21A, DHX33, MAGI2-AS1, TARBP1, CYBB, EEF2K, TOGARAM1, GPKOW, PABIR2,
ITGAM, SLIT2, CD38, POMT2, RRAGD, ATP6V1D, SIX4, AARS2, PTCHD1, KMT5C, TAF6L, OR52A1, CPT1B, SETMAR, MRPL41, TRAPPC12, AP5M1, NECTIN3, MAB21L3, MIR551B, KYAT1, E2F2, CDC23

Down-regulated or lower (327):
ABCB6, ABCC9, ABCF3, ACTN4, ADGRG5, ADI1, AKAP11, ALDH1L2, ALKBH3, ALPL, ANKRD24, ANKRD54, ANP32A, ARF2P, ARFGEF3, ARMC10, ASTE1, ATAD3C, ATP23, ATP6V1E2, AUTS2, B3GALT1, BCL2A1, BNIP3, BOLA1,
BRPF3, BTF3L4, BYSL, C14orf93, C18ORF21, C18orf32, C1orf74, CA13, CALCOCO1, CASC8, CBL, CCDC191, CCND2, CCNH, CD1D, CD2, CD6, CDK7, CELSR3, CIAPIN1, CLBA1, CLEC17A, CLEC2B, CLEC3B, COG6,
COPG2, COPS4, COTL1, CRADD, CSGALNACT2, CSRP1, CST7, CYB561D1, CYB5D2, DDB2, DEXI, DHX8, DNAJB9, DRD5, E2F1, EAF1, EBI3, EBPL, EDDM3A, EEF1E1, EEIG2, EHD4, ENC1, EPM2AIP1, ERCC6L2-AS1,
ETFRF1, EXT2, FAM24B, FBRSL1, FBXL3, FICD, FLJ41455, FZD3, GATC, GGCX, GJC2, GNB1L, GNGT2, GOLGA1, GPC6, GPR108, GPR153, GPX7, GRPEL1, GSTA3, GTF2H4, GUSBP5, HBB, HBG1, HBG2,
HDAC4, HEBP2, HECA, HEXIM2, HLA-DPB2, HMOX1, HNRNPA3, HOXA6, HPS6, HSPA14, HSPA1B, HSPA5, IBA57, IBSP, IL20RB, INSR, INTS7, IQCC, ISOC1, ITGA2, ITPA, JCHAIN, KANK1, KCNS2, KDM6A,
KLK1, KLRB1, KRT10-AS1, KRT40, KRT72, KTN1, LDB1, LIAT1, LINC00294, LINC00570, LINC00597, LINC00853, LLGL1, LNP1, LOC100506368, LPCAT4, LRRC42, LSM8, LTA, LTB4R, LXN, MAGOHB, MAIP1, MAP3K5, MAPK13,
MBIP, MCEE, MED26, MED9, METTL22, MINDY3, MIR130A, MLH1, MOB1B, MRPL1, MRPL10, MTR, MTRES1, MTREX, MYL5, MYT1, NAA80, NDFIP1, NDUFA3, NECAB1, NEK6, NFIL3, NFKBIB, NINJ1, NLE1,
NOLC1, NOX1, NPC1, NSMCE3, NSRP1, OCRL, OR10W1, OR2AT4, OR2G3, PADI4, PALS2, PBDC1, PCDHB6, PCMTD2, PELO, PFDN6, PFKFB4, PGD, PGM2L1, PHIP, PIAS1, PIP5K1C, PKD1, PLBD1, PLEKHA4,
PLXNA1, PLXNB1, PNOC, POFUT4, POGLUT3, POLQ, POLR1A, POLR2J, POTEJ, PPFIA4, PPP1R12A, PRDM5, PRF1, PRKCI, PRPF19, PSMD13, PSME3IP1, PTCD1, PTPN1, PTRHD1, PURA, PUS7, QPCTL, QTRT1, RAB20,
RANBP10, RETSAT, RHBDD1, RHBDD3, RHPN1, RNF212, RNU2-1, RPF1, RPH3A, RPL23A, RTCA, S1PR1, SAV1, SCARB1, SCD, SCO1, SDIM1, SEL1L, SEMA4F, SEPHS1, SERPINE2, SFPQ, SGSM3, SH3GLB1, SIAH2,
SIN3A, SLC16A3, SLC25A23, SLC35B3, SLC49A4, SLC5A1, SLC7A5, SMLR1, SNORA18, SNORA35, SNORD3D, SNRPD1, SORD, SPAG7, SPATA2L, SPATA6L, SRRD, ST14, STATH, STK11, STK38L, STOX1, STXBP2, SULT1C2, SVBP,
SWI5, TAGAP, TARS2, TAS2R3, TBCD, TCEAL3, TCFL5, TESK2, THEM6, TICAM2, TIPARP, TM9SF3, TMEM129, TMEM132A, TMEM145, TMEM185B, TMEM71, TMEM94, TOP1, TOR4A, TSPOAP1, TTF2, TUBB4A, TXNL4B, U2SURP,
UBE2D4, UBL4A, UCA1, UCHL3, UNC5CL, UQCR11, UXS1, VGLL1, VPS33B, VSIR, WDR27, WDR45B, WNT10A, WRAP53, XXYLT1, YOD1, ZBTB2, ZBTB42, ZFP82, ZNF252P, ZNF282, ZNF350, ZNF416, ZNF418, ZNF442,
ZNF45, ZNF746

Study: GSE55447
